Experiment: linc1390 experiment 92 (part 2 of 2)
Species: Mus musculus
Database: LncRNA2Target, expression changes after lncRNA knockdown or overexpression

Genes that go up, continued:
Sh3rf3, Vnn1, Prss39, Tle2, Ror1, A230070E04Rik, Lgals4, Zfp810, Efcab7, Cbfa2t3, Nudt22, 6430548M08Rik, Epas1, Fgf2, Ifi47, Trpt1, Kif16b, Psg23, Pou2f3, Lhx2, Ccdc38, Pabpc6, Nt5c1b, Rbm41, Lcp2,
Fnip1, Apbb1ip, Lipe, Kcnh5, Parp16, Pemt, Map3k8, Pnma8a, Mcoln2, Rbm43, Ctrc, Slc41a2, Coq4, Klk4, Dnmt3l, Zfp954, Tnfsf13b, Ugt2b37, Fdxr, Uxs1, Chkb, Phaf1, Or7c70, Rhov, Neurl3,
Slc51a, Csf2rb2, Tox, Plg, Bfsp2, Mmp13, Abca5, Tfdp2, Neu2, Pgghg, Bmp8a, Ndufb3, Cfap70, Stag3, Matcap2, Wwox, Pgls, Or4p18, Smim18, Ambp, Hcfc2, Qng1, Etfb, Fscn2, Hlf,
AY761184, Arrdc5, Sh2d2a, 4933413I22Rik, Cysrt1, Igfbp1, Zc3hc1, Gm16707, Selplg, Txndc2, Casp1, AF366264, Smoc2, Or10c1, Rbak, Havcr2, Zbtb45, Dgkg, Agap2, Kcnu1, Cdh10, Atg16l1, Alox12e, Aldh16a1, Csmd1,
Fbxw5, Il36b, Ciapin1, Cldn5, Mkrn2, Fuz, Pard6a, Tbx20, Arhgap33, Bcl2a1b, Hivep2, Whr1, Phlda2, Nsa2, Tmprss6, Rab5b, 2900064F13Rik, Lcmt1, Alx4, Gm9767, Hgf, Zfp764, Rbfa, Msr1, Il13,
D630045J12Rik, Fsip1, Spint4, Gm17014, Or1e31, Chrna2, Bpi, Nckipsd, Or52i2, Or2n1c, Fbf1, Cacnb4, Nit2, 9130004C02Rik, Nkpd1, Mul1, Slc15a2, Pigb, Rab40b, Cyp4f13, Igf1, Nmu, Gpld1, Ly6h, Chit1,
Zfp260, Syt8, Zfp944, Igfbp5, Dcc, Rbm44, Akr7a5, Or8k38, 1700014D06Rik, Lipf, 1700024J04Rik, P2rx5, Sla, Prune2, 4631423B10Rik, Hand2, Slc8a1, Fam3b, Ift27, Trex1, Sp140l2, Kif12, Ap4m1, Cyp2c23, Avpr1a,
Plppr2, Tars2, Mcts2, Mrpl35, Gpr146, Thop1, Hras, Mok, Med11, Tmem68, Actn3, Caly, Dkk2, Celsr2, Cib3, 1700049E17Rik1, Semp2l2b, Tbcd, Mtif3, 2810408A11Rik, Gan, Tnfrsf18, Ebf2, Hectd2, Acap1,
F7, 4933402J07Rik, Tdo2, Pigu, Asprv1, Ceacam18, Pou6f2, Sp100, Megf10, Lipn, Hbb-b1, Dkk4, Mapk6, Cd36, Or8b4, Lck, A330106F07Rik, Itgb3bp, Nipal4, Chst5, Caskin2, Atoh7, Or2d4, Tsr3, Kptn,
Opn1mw, Cacna2d3, Or1e21, Cenps, Ccdc97, Or13c7d, Bet1l, Bik, Socs7, Blvra, Or4c11, Ppp2r3c, Sec14l3, Tex36, Ceacam5, 3110049I03Rik, Vax2, Baiap3, Rrp1b, Ly6f, 1700048O20Rik, Mfsd6, Zdhhc14, 2810428J06Rik, Gpr183,
Spata31d1a, Slco1a4, Inip, 4930407I10Rik, 2310079G19Rik, Cmklr2, Heph, Ankmy1, Gm5134, Lat2, Prop1, Katnb1, Slc66a1, Pgap3, Spinkl, B3gnt3, Phf19, Chrd, Masp2, Tomm7, Mlana, Scml4, C030014L02, Ptprb, Eid3,
Vpreb3, Edn2, Ildr2, Krt34, 5330431K02Rik, 2310067E19Rik, Chst4, 5930427J20Rik, Dcaf10, Rtl5, Cradd, Strc, Armc5, Tmem128, Prl, Ino80b, Pik3r5, Naip2, Syt1, P2rx3, Ffar2, Ptpn4, Ptpa, Tmod1, Dnah9,
Or9g4b, 4833414E09Rik, Gm9757, Lrrc72, Gab2, Fat4, Ptpdc1, Stxbp5, Saa2, Kcna3, Brwd3, Syt12, Cyp4a12b, Dlg2, Mpv17l, Foxo3, Mrtfb, Yif1a, Vwce, Vmn2r26, Sh2d1a, Cbln3, Ndufs4, Entpd1, Yipf7,
Mab21l3, Tnnt3, Pou3f2, 9430034F23Rik, Klre1, Nr1i3, Fa2h, Sbf2, Zfp354c, Pon2, Rpusd3, Rpap2, Uty, Cfap91, Wdr83, Zfp386, Pde10a, Arhgap15, Serpina9, Creb5, Ism1, Myrf, Mif, Rab43, Gpr88,
Swsap1, Art2b, Srrm3, Gfi1, Oas1e, Eno2, Baalc, Or7g21, Phxr1, Or4c116, Creg2, Rgs18, Agr3, Aptx, A830018L16Rik, Atosa, C030009O12Rik, Nhlh1, Zfp866, Gm11346, Sva, Glod5, Glrb, Rpp40, 1700121L16Rik,
Meox1, Sap30bp, Ascl1, Adamtsl2, Lair1, Fras1, Lcp1, Pcdhb5, Sult3a1, Chchd7, Dync2i2, Ercc6, Lyst, Atoh1, Ssty1, Glipr1l1, Or4p23, Znrd2, C1qtnf7, Polq, Kcnh8, Zrsr2-ps1, Stk32a, Adipoq, Zbed3,
Kctd17, Ppfia3, Tbx18, Lyzl4, 2310010J17Rik, 9630010G10Rik, Clic5, Jagn1, Cdk10, Sycp1-ps1, Arr3, Slc2a6, Avl9, Slc9a7, Slc24a4, Adam12, C4b, Zfp352, Dcaf11, Angptl7, Ang4, Pirb, Cfap157, Rcc1l, Or4a68,
Shbg, Pglyrp2, Hacl2, Mrln, Klk1b3, Alg3, C1qtnf3, Or4c122, Slirp, Hhatl, Tmem214, Trdn, Kcnq1ot1, Nim1k, Nrsn1, Mef2c, Dsg3, Or4d6, Gpr137c, 1700034E13Rik, Zrsr2, Gabpb2, Crygd, Ccl3, Hand1,
Acp3, Pgap1, Lrrn4cl, Clec4a2, Inhbe, Fcer1g, Slc33a1, Unc119, Prodh2, 9230116L04Rik, Septin14, Slc38a7, Cacnb2, A930010G16Rik, Myo16, Sapcd1, Stat4, Clec2l, Fancf, Ott, Thap7, Gzmn, Zfp467, Akap6, Abtb3,
Kcnq1, Scgb1a1, Col9a1, Asb11, Or9m1b, Plekha6, Mrpl55, Kif13b, Mgam, Kremen1, Plxdc1, Slc22a17, Ndufv3, Hs1bp3, Shmt2, Terb2, Oas1d, Ago3, Or52w1, Zfp940, 1810055G02Rik, Tnfrsf13b, Brf2, Aldh1l2, Tcstv3,
Zfy1, Mss51, Ndufa5, Ftsj1, Dcx, Krt82, Zfp781a, Ambn, Chrng, Mpzl3, Hoxa13, Ttc19, Zfp945, Fbxo36, Defb22, Adh6-ps1, Oas3, Ifitm6, Chadl, F5, Abcd2, Adam10, Slc38a3, Garin5a, Disp3,
Rasgrf2, Defa-rs12, Rpe65, Amigo2, Bhlhe41, Crispld2, Gsg1l, Or8g2b, Tm4sf4, Cd8b1, Cep295nl, 4933411K16Rik, Prodh, Sash3, Tbc1d7, Or52r1c, Palmd, Msantd5f1, Zc3h3, Bpifa5, Cyp1a1, Cdh6, Foxf1, Mblac1, Tsc22d2,
Ets2, Gm2824, Gc, Tcrb-J, Acaa1a, Gstz1, Il36rn, Usp17la, Shkbp1, Ttc29, Tmsb15a, Icos, Mzb1, Or6e1, Lao1, Edn1, Or4c3, D430006K04, Htra2, Majin, Pramel39-ps, Serpinb6b, Paqr3, Micall2, E330018M18Rik,
Slc2a10, Prss29, 2410039M03Rik, Cadm3, Tifa, Or1n1, Ptprq, Nemp2, Lilrb4a, Zfp597, Ncf4, Ms4a4b, Higd2a, Sdr39u1, Arhgap17, Scnn1b, Tcl1b2, Asrgl1, Ackr5, Dlx5, Hfe, Cd200r3, Tpbpa, Dimt1, Catsperz,
Angptl8, Amy2a5, Or8b48, Lepr, Slc25a1, A730054J21Rik, Lect2, Six3, 4930481A15Rik, Pik3cg, Speer4f1, Slc25a18, Hoxd13, Mef2b, Syn2, Or13c7, 6330407A03Rik, Usp49, Ssh3, Rspo3, Ccdc175, 1810010H24Rik, Layn, Rrp9, Cep170,
Mrps14, Or6c74, Gm9914, Il4i1, Slc23a3, Atp6v1e2, 6530406A20Rik, Stoml3, A430106A03Rik, Hoxa9, Wdr31, Abhd18, Vwa1, Mcat, Myoz1, Or52u1, Or4k52, Dcaf6, Rsph14, Ston1, Dram1, Abtb1, Ccl6, Metrn, Uxt,
Trpc3, Htra3, Dusp15, A130042O14Rik, Ang3, Cysltr1, Krtap13-22, Hinfp, Sncb, Scg3, Tpcn1, D430041D05Rik, Cap2, Slc25a25, 9330184L24Rik, 8030498B09Rik, Clip3, Saa3, Slc17a1, Dhrs13, Krtap15-1, Prkca, Slc6a17, Acod1, Adra1a,
Spindoc, Or1m1, Tfeb, 4933428M09Rik, Adh6a, Or10p21, Lrp6, Papolg, 5730510P18Rik, Ftmt, Trim62, Ip6k1, Bmp5, Mib2, Gltd3, Ppp6r1, Faap100, 9630030I15Rik, Gm17529, Hoxc8, Nudt12, Hbq1a, Nlrp4c, Or10d5, BC051019,
Prkch, 9030405F24Rik, Arhgap25, 4933439C10Rik, Ccdc70, Or2aa1, Slc12a3, Tbc1d10a, Gabrg3, Gm20758, Dmap1, Fcho2, Hormad1, Adam6b, Agpat5, Itpripl2, Tmprss11d, Mmp12, Crygc, Clec1b, Tk1, 1500004A13Rik, Cux2, Atp5if1, Scamp5,
Mybl2, Hc, Rpusd1, Or4c123, Haus7, Aoc1, 1700010I14Rik, Serpina4-ps1, Vmn1r53, Iglc3, Spink12, Elk4, Dnai3, Apoc2, Tmem222, Ndufs7, Cldn17, Cyp2a12, Sh3tc2, Evi5l, Dgke, Fuom, Irf7, Zscan29, Tmem35a,
Cnr2, Fbxo16, Or5g26, Ankzf1, Gmppb, Gng8, Pllp, Rgs13, Ptrh2, Gpr107, Or51e1, D2hgdh, Adam1a, Ceacam2, Dok7, Oscar, A230072E10Rik, Retnla, Nlrx1, Wdr20, Hoxc10, Iscu, Rara, Hpgd, Rnf227,
B3gnt4, Slc11a1, Taf6l, P4htm, 2900006A17Rik, Cep104, Hadh, Clec7a, Nek5, Glo1, Chchd5, Glyat, C130074G19Rik, Pdxk-ps, Med22, Myl1, Foxp3, Anapc7, Abhd14b, Mrpl2, Mrpl48, Manea, Gss, Fhit, Klra16,
C030011G24Rik, Arsb, 4930583I09Rik, Clcn5, Ppfia2, C030046M01Rik, Ltb4r1, Acp6, Cox6b1, Arfip2, Zfpm2, St3gal6, Slitrk1, Gm29679, Grap, Tchhl1, Amh, Ppp2r2b, Marchf6, Gpr132, Hyal3, Pilrb1, Ptpn7, Lsm3, Mir124-2hg,
Nubp1, Dnajc27, C630043F03Rik, Sparcl1, Zfp639, 4930519F16Rik, Trim65, Sgsm3, Gad1, Dmrta2, Bean1, Loxl4, Or9r3, Zfp334, Muc1, Atp6v0e2, Wfdc5, Hps1, Lonp1, Corin, Map3k11, Sh3rf2, Clec4d, 4930500F04Rik, Ifitm2,
Hs3st3a1, Akr1c19, 1700010B13Rik, Nme6, Tyrobp, Or1r1, Pla2g10, Serpina3b, Tulp1, Adamtsl5, Lrrc31, Serpina3g, Mc5r, Hgfac, Plekhs1, Slc2a5, Jchain, Zp1, Zfp81, Ptges, Slc25a27, Ndufc1, B130016D09Rik, Ms4a1, Zfp212,
Zfp949, Ncf1, Camk2n2, D5Ertd579e, Magix, Dbh, E130119H09Rik, Ano4, Trem2, Slc29a3, 4930581F22Rik, Vmac, Gpr20, Nosip, Pax2, Dele1, Etfrf1, Wdcp, Kcnj8, Hmx2, Anapc15, Sostdc1, Dnaaf6, Hspb6, Scgb2b20,
Slc25a45, Hmbs, Gm16499, 1810027L02Rik, S100g, Gdf7, Ppp4r1l-ps, Spmip4, Ltf, 5730453C05Rik, Hbb-y, Dnah7b, Aanat, Tenm2, Klra22, 1700012A03Rik, Eef1akmt2, Atp9b, 5430440P10Rik, Adcyap1r1, Cyria, Vwc2l, Icam2, 5530401A14Rik, Calhm4,
Rfx3, Cox16, Pxt1, Tmem74, Pkp1, Lbx2, Fcho1, Hoxb5, Ttll7, Slc25a51, Ppp1r3d, Ptgds, Dnah17, Brsk2, Pax1, Snora69, Slc25a26, Cga, Zfp316, Fam53b, Gpr65, Snph, Fcgr3, Ifit2, Or12d13,
Tbc1d17, Zfp821, Vmn1r235, Itgb2l, Ticam1, Cypt3, 4930595L18Rik, Riiad1, Adora1, Slc6a13, Pth, Or4n4, Fgf14, Met, Cmah, Mapk8ip2, Actl11, Ern2, Irf4, Sun5, Vmn1r172, C1qc, Ndufa2, Slc35h1, B130006D01Rik,
Sln, Rftn2, Abcg3, Ceacam19, Fem1a, Psmc3ip, Ccl20, Ube2d-ps, Mrgpra3, Spaca7, Ceacam20, Inpp4b, Nfatc2, Cfap161, Akap4, Ndufs1, Oscp1, Gm8179, 4921527H02Rik, Alx3, Npsr1, Rcvrn, Or9m1, Scel, Trpm6,
Mcub, Emc7, Grk3, Adcy8, Prss37, Sag, Cytip, Commd4, Gm6812, Tnfaip8l2, Apbb3, 9130002K18Rik, Rxfp1, Galnt15, Kcnj9, Cyp4b1, Pcdh17, Ipo5, S100b, 4933436I01Rik, Rarb, Tmem255a, Pou2f2, Tfpi2, Tmem223,
Yif1b, 4930513O06Rik, Lipk, Ifitm1, Elf4, Nfatc4, Kcne5, Unc13a, Sgcg, Tnrc6a, Dvl3, Cdh20, Dnm1, Dnajc17, 1700022A21Rik, Gbgt1, Cntn6, Myh8, Or2av9, Cabp5, Adamts10, Fstl5, Fut1, Plaat5, Gbx2,
Onecut1, Cabs1, Clec14a, Btg4, Cahm, B630019K06Rik, Pcdh8, Plscr1, Adgrg3, Pepf, Kirrel3, 6820402I19Rik, Tnip1, Fbxl15, Or8d23, Gp5, Or6b3, Gm4151, Lin7b, Tmprss2, Mtag2, Or4d10c, Kif26b, Or3a1b, Slc17a6,
Ms4a3, Bmi1, Or12d14-ps1, Mettl13, Il19, Prss22, Gla, Polg2, 1700105P06Rik, Gjb1, Eci3, Acr, Or7d9, Hoxb8, Bcl2l15, 2600006K01Rik, Cfap184, Ephx4, Msh5, Smim45, Mcf2l, A230107O07Rik, Engase, Spmap1, Hmga2-ps1,
5830453K13Rik, 4930539N22Rik, Frmd3, Gm4013, Bmp10, Serpina3c, Mir9-3hg, Cox20, Fcgr1, Otof, Siglecg, Drc7, Ptpn22, Cyp46a1, Cpa6, Adh7, Myot, H1f6, Pcdhb6, Rnls, Pcp4, Tmigd1, Cd2bp2, Smim11, Tex35,
4930448F12Rik, Pcdhb14, Cyp4a10, Slc16a12, Adhfe1, Ankrd33, Slfn2

Genes that go down (686):
Ank, Tex10, Ccdc127, Cab39, Rhbdd1, Cnot9, Tsnax, Srsf10, Epb41l5, Drg1, Nars2, Anxa2, Irf1, Plbd1, Rad1, Hoxb7, Mllt3, Morf4l1, Rnf19b, Dnajc21, Zfp943, Rhoa, Arhgef26, Atxn7l3b, Dennd11,
Eif5a, Eif2a, Timp3, Anln, E130308A19Rik, Zkscan3, Impa1, Rbbp7, Sema4c, Rragd, Slc7a7, Nkx6-2, Srsf1, Cldn9, Brix1, Lonp2, Fam3c, Tut7, Dgcr2, Rpn2, Rad50, Vamp4, Zc3h13, Ccnh, Pom121,
Ykt6, Spsb4, Calu, Ctso, Cct6a, Hsdl1, Spdl1, Add1, Gltp, Lmo1, Gigyf1, Cenpf, Aven, Capn2, Ankle2, Cct2, Zfp758, Lrpprc, Tada2a, Mbtps1, Mob1a, Zfp994, Rab2a, Cep85, Hsp90ab1,
Mup6, Cntrl, Znfx1, Dhx15, Anxa5, Pdhb, Clstn1, Set, Alms1, Colec12, Lpp, Ube2j2, Plxna3, Ptpn12, Paics, Carnmt1, AU018091, Aggf1, Zfp946, Ndc80, Yes1, Tmem50a, Rala, Anxa4, Mtmr2,
Gemin6, Zfp24, Rap1b, Mark3, Snapc1, Mcmbp, Mettl2, Plk4, Hat1, Sh2b2, Poglut3, G3bp1, Ppp1cc, Ttk, Snurf, Uso1, Ppp1r8, Gng12, Hspa9, Hnrnpa1, Crem, Elovl5, Erp44, Snx7, Gm3993,
Lnpep, Zfp960, Rnf13, Aqr, Atp5f1b, Pabpc2, Nrn1, Plpp2, Cyp20a1, Phf8, Rassf3, Ywhaz, Ppwd1, Srfbp1, Uggt1, Dmtf1, Slc9d1, Macir, Rap2b, Bgn, Gm6548, Cdc23, Amd1, Ash2l, Atp6v1a,
Alyreffm10, Niban2, Nup205, H2-T13, Agap1, Dag1, Axin1, Crip2, Gigyf2, Tmed9, Ints8, Xbp1, Topbp1, Khdrbs3, Pigh, Sh3glb1, Hsph1, Ints13, Gatad1, Simc1, Cnot7, Get1, Baz1a, Ugp2, Setd3,
Man1a2, Acvr1, Lsm14a, Psme2, Ncbp1, Tox4, Aida, Dbf4, Ndn, Tmem164, Pdlim5, Rock1, Chrm1, Grk5, Kif20b, Malat1, Pik3c3, Clip1, Cse1l, Acot10, Srsf9, Suds3, Ube4b, Fn1, Trim21,
Hsp90b1, Dclre1c, Msl1, Rai14, Ifi27, Ep400, Trh, U2af1, Hnrnpa1l2-ps2, Ilkap, Sall2, Mindy2, Tmx2, Mtdh, Lrrn4, Mthfd1, Nnt, Ankrd40, Spryd3, Rmc1, Atp6v1b2, Dph6, Laptm4b, Gskip, Tomm34,
Itgav, Ubp1, Tusc3, Atp6v1e1, Adam19, Hps3, Dll3, Txnl1, Zfp983, Tspan3, Wscd1, Ap1ar, Zfp97, Prkci, Usp47, Ints10, Cdc73, Polr1c, Mtcl1, Hltf, Gnas, Stau1, Tcf7, Arcn1, Gnl3,
Arf1, Agrn, Cnbp, Ccdc66, Pi4k2b, E130201H02Rik, Mon2, Klc1, Sae1, Glg1, Prtg, Utp25, Ltap1, Paip1, 1700049L16Rik, Gtf2h2, Nup35, Zfand6, Niban1, Dock9, Ube2h, Rbm39, Tgif1, Rsf1, Bahcc1,
Gja1, Rbm45, Ostc, Vasp, Tbpl1, Atp6ap1, Rnf6, Spcs2, Man1c1, Lefty2, Alyref, Cnot8, Tmpo, Atp2a2, Irgm1, Twist1, Dhcr7, Dennd10, 4930453N24Rik, Sass6, Kif1b, Csnk2a1, Ywhab, Tars1, Krabd3,
Trim44, Mrpl44, Rnf26, Cd109, Casp6, Ubac2, Aldh4a1, Tec, Rnf149, Cct6b, Wnk1, Zfp985, Gng10, Neo1, Eml4, Aph1b, Rnf122, Nxf1, Ckap5, H2-Q5, Rbm15b, Sltm, Mcu, Aplp2, Tdrd5,
Ccni, Fubp3, Znhit6, Faxc, Picalm, Zbtb11, Ubxn4, Atp6v1h, Nscme3l, Slc6a15, Zcchc14, Pja2, Adnp, Cers2, Amph, Mapkap1, Slc6a6, Rasal2, Tapbp, Flt1, Smu1, Nelfb, Ankrd13a, BC005624, Eif1ad7,
Tcfl5, Cmpk1, Tm9sf3, Rtn4, Tram1, Stbd1, Otud6b, Aifm1, Tlcd3a, Pip4p1, Noa1, Hsd17b12, Zfp275, Eif1ad15, Shisa5, Sart3, Arpc5, Rbmxl1, Atp1b3, Brd2, Fam149b, Snx9, Cdca4, Ubqln1, Tstd2,
Ddx52, Ugcg, Lsr, Ehd2, Cep78, Mtx2, Igf2bp3, Spin1, Nup58, Timm17a, Pals1, Serpine2, Etv5, Tap2, Senp1, Lbh, Mrpl21, Pxdn, Vmp1, Surf4, Sertad4, Zfp442, Ptgr3, Ccdc18, Atrnl1,
Kctd3, Prkcd, Eef1a1, Sinhcaf, Rcl1, Fam174b, Zfp317, Gmps, Hnrnph1, Hopx, Gar1, Itsn2, Arf3, Trappc3, Rdx, Top1, Usp15, Samd4b, Lasp1, Coro1c, Edem2, Btbd7, Cdc40, Hyou1, Thbs1,
Inhba, Mprip, St13, Sgpl1, Taf1b, Zbtb9, Polr3f, Midn, Mllt10, Parp11, Map3k5, Atp2b1, Slc35a1, Pebp1, Rab28, Rbm8a, Dtwd2, Gnb1, Heatr3, Nono, Nat8l, Atp10d, Pcid2, Ddx10, Fkbp1a,
Dppa4, Ptges3, Agk, Nudcd1, Zfp936, Ndel1, Best2, Rbms1, Snd1, Vopp1, Nucks1, Paip2, Thap1, Spc25, Slc20a2, Selenoi, Efr3a, Tmed2, Itgb5, Dnajc8, Tpt1, Nfx1, Gm8556, Snx27, Parp1,
Tdrd3, Nsmce3, Brd9, Srbd1, Commd8, Fam78a, Fam185a, Slain1, Tgtp1, Soat1, Tpm3, Kif7, Axl, Wdr77, Aga, Alyreffm2, Mcph1, Capza2, Rnd3, LOC668643, 2900097C17Rik, Bag4, Mogat2, Man1b1, Prmt2,
Fstl3, Plagl1, P4ha1, Macrod2, Mccc2, Uhrf1, Nmt2, Hells, Safb, Rasa3, Gm4924, Cdyl, Bloc1s3, Reep3, Zfp982, Or10h28, Pigq, Nek9, Ripk4, Fbxl3, Ppp2ca, Calm3, Ckap2, Tmbim1, Ccar1,
Dnajc10, Kdm2b, Chek2, Ptpn23, Zfp1005, Prr14l, Cyth3, Chmp3, Atad1, Capza1, Arpc5l, Tab2, Pde12, Yrdc, Mosmo, Clk2, Bcat1, Ctbp2, Syf2, Dcaf1, Zfp932, Hspa8, Stt3a, 3110067C02Rik, Mak16,
Pafah1b2, Smad4, Akap9, Mad2l1, Cr1l, Hbs1l, Ptpn13, Zfp930, Bcas2, Lrrc8c, 4933417G07Rik, Itgb1, Bicd2, Luzp1, Trmt10a, Gm3908, Nectin3, Golga4, Rfc3, Penk, Tspan13, Ugdh, Mbd2, Trp53inp2, S1pr3,
Ankrd10, Fndc3a, Larp1, Aldh7a1, Lix1l, Hnrnpf, Lsm1, Fez2, Brap, Usp22, Arpin, Fkbp14, Iws1, Lyar, Cripto, Ghitm, Psmd2, Stat1, Thg1l, Tcerg1, Nckap1, Grem1, Rmnd5a, Naa35, Rnps1,
Eif4a1, Cyp51, Galnt1, Septin7, Mrc2, Spata13, Tmod3, Psme4, Prkd1, Xxylt1, Rabggtb, Rnf146, Mterf1b, Naa25, Spg21, Ikbkb, Rpl4, Gm7072, Glyr1, Stk4, Sfr1, Ska3, Pik3ca, Sdha, Epcam,
Rars1, Gm5165, Enoph1, Las1l, Eif2d, Zfp407, Anp32e, Ptprj, Rictor, Pif1, Setbp1, Ndnf, Trmt1l, Glcci1, Shmt1, C2cd3, Acat3, Jarid2, Entpd5, Hdgf, Actg1, Mphosph8, Dipk2a, Cd63, Cttn,
Ptpn11, Arl8b, 1110004F10Rik, Ociad1, Dusp7, Becn1, Rrp8, Fubp1, Vwa5a, Kif23, Calm1, Nab1, Ipo9, Idh1, Plaa, Slc39a9, Sec62, Cap1, Pabpc4, Exoc4, Zfp987, Cdc37, Dnaja1, Gdi1, Ube2f,
Ptk2, Hhex, Bahd1, Rxylt1, Ccdc6, Ylpm1, Slc25a22, Odc1, H2-K1, Canx, Slc8b1
